Gene list: CPC006 U937 6H-BRD-K28907958-11.1
Species: Homo sapiens
Database: Enrichr library LINCS L1000 Chem Pert
Set type: genes differentially expressed after treatment with a drug or compound
Resource: https://clue.io/

Up-regulated or higher (67):
- FAM149B1 (family with sequence similarity 149 member B1)
- ENDOU (endonuclease, poly(U) specific)
- MFNG (MFNG O-fucosylpeptide 3-beta-N-acetylglucosaminyltransferase)
- TCP11L1 (t-complex 11 like 1)
- CRBN (cereblon)
- SIGLEC8 (sialic acid binding Ig like lectin 8)
- ST6GAL1 (ST6 beta-galactoside alpha-2,6-sialyltransferase 1)
- CPD (carboxypeptidase D)
- OGFRL1 (opioid growth factor receptor like 1)
- ATP6AP2 (ATPase H+ transporting accessory protein 2)
- MLEC (malectin)
- B4GALT3 (beta-1,4-galactosyltransferase 3)
- PLCE1 (phospholipase C epsilon 1)
- IGF2R (insulin like growth factor 2 receptor)
- CA3 (carbonic anhydrase 3)
- WFDC8 (WAP four-disulfide core domain 8)
- RPAP1 (RNA polymerase II associated protein 1)
- BMP7 (bone morphogenetic protein 7)
- BAIAP3 (BAI1 associated protein 3)
- ZNF33B (zinc finger protein 33B)
- CDKN2D (cyclin dependent kinase inhibitor 2D)
- RFNG (RFNG O-fucosylpeptide 3-beta-N-acetylglucosaminyltransferase)
- LEPR (leptin receptor)
- CLDN18 (claudin 18)
- ITM2B (integral membrane protein 2B)
- BAHCC1 (BAH domain and coiled-coil containing 1)
- BTBD7 (BTB domain containing 7)
- ATP11B (ATPase phospholipid transporting 11B (putative))
- FBXO21 (F-box protein 21)
- COPZ1 (coat protein complex I subunit zeta 1)
- MSX1 (msh homeobox 1)
- LMX1B (LIM homeobox transcription factor 1 beta)
- ATP5F1D (ATP synthase F1 subunit delta)
- AP1S1 (adaptor related protein complex 1 subunit sigma 1)
- OTUB1 (OTU deubiquitinase, ubiquitin aldehyde binding 1)
- CEP290 (centrosomal protein 290)
- CCKBR (cholecystokinin B receptor)
- GINS3 (GINS complex subunit 3)
- PAIP1 (poly(A) binding protein interacting protein 1)
- ELK4 (ETS transcription factor ELK4)
- KIR2DS5 (killer cell immunoglobulin like receptor, two Ig domains and short cytoplasmic tail 5)
- SPICE1 (spindle and centriole associated protein 1)
- IFT122 (intraflagellar transport 122)
- DSP (desmoplakin)
- HOMER2 (homer scaffold protein 2)
- AKAP13 (A-kinase anchoring protein 13)
- DKK3 (dickkopf Wnt signaling pathway inhibitor 3)
- FZD9 (frizzled class receptor 9)
- NR0B1 (nuclear receptor subfamily 0 group B member 1)
- CAPG (capping actin protein, gelsolin like)
- IGFALS (insulin like growth factor binding protein acid labile subunit)
- BCAM (basal cell adhesion molecule (Lutheran blood group))
- ALDH1L1 (aldehyde dehydrogenase 1 family member L1)
- ADH5 (alcohol dehydrogenase 5 (class III), chi polypeptide)
- TRIM13 (tripartite motif containing 13)
- ABR (ABR activator of RhoGEF and GTPase)
- KDM4A (lysine demethylase 4A)
- ARHGAP19 (Rho GTPase activating protein 19)
- NT5DC2 (5'-nucleotidase domain containing 2)
- MPZL1 (myelin protein zero like 1)
- STIMATE (STIM activating enhancer)
- CEP76 (centrosomal protein 76)
- DSG2 (desmoglein 2)
- ARMH3 (armadillo like helical domain containing 3)
- GCLC (glutamate-cysteine ligase catalytic subunit)
- NR0B2 (nuclear receptor subfamily 0 group B member 2)
- GNL2 (G protein nucleolar 2)

Down-regulated or lower (83):
- ZNF862 (zinc finger protein 862)
- CLTB (clathrin light chain B)
- GABRA6 (gamma-aminobutyric acid type A receptor subunit alpha6)
- ARFGAP1 (ARF GTPase activating protein 1)
- ZNHIT6 (zinc finger HIT-type containing 6)
- EAF2 (ELL associated factor 2)
- CD69 (CD69 molecule)
- CYB5B (cytochrome b5 type B)
- HMG20B (high mobility group 20B)
- ADAMTS2 (ADAM metallopeptidase with thrombospondin type 1 motif 2)
- CIB2 (calcium and integrin binding family member 2)
- ESRP2 (epithelial splicing regulatory protein 2)
- CNTN5 (contactin 5)
- COL8A1 (collagen type VIII alpha 1 chain)
- TRIB1 (tribbles pseudokinase 1)
- EIF2B3 (eukaryotic translation initiation factor 2B subunit gamma)
- PPP1R17 (protein phosphatase 1 regulatory subunit 17)
- AOAH (acyloxyacyl hydrolase)
- BET1 (Bet1 golgi vesicular membrane trafficking protein)
- CNTLN (centlein)
- ZNF787 (zinc finger protein 787)
- DHRS2 (dehydrogenase/reductase 2)
- CNOT6 (CCR4-NOT transcription complex subunit 6)
- ZNHIT2 (zinc finger HIT-type containing 2)
- NCOA3 (nuclear receptor coactivator 3)
- NRF1 (nuclear respiratory factor 1)
- ASPN (asporin)
- ADRB3 (adrenoceptor beta 3)
- ASB1 (ankyrin repeat and SOCS box containing 1)
- KNOP1 (lysine rich nucleolar protein 1)
- LOC100499177
- DNPH1 (2'-deoxynucleoside 5'-phosphate N-hydrolase 1)
- GPX3 (glutathione peroxidase 3)
- TNFRSF4 (TNF receptor superfamily member 4)
- TSR3 (TSR3 ribosome maturation factor)
- IFNA2 (interferon alpha 2)
- HSPA1A (heat shock protein family A (Hsp70) member 1A)
- ZNHIT3 (zinc finger HIT-type containing 3)
- ZNF783 (zinc finger protein 783)
- NRG1 (neuregulin 1)
- ADGRE5 (adhesion G protein-coupled receptor E5)
- CHRD (chordin)
- BMP3 (bone morphogenetic protein 3)
- IFI44L (interferon induced protein 44 like)
- LPGAT1 (lysophosphatidylglycerol acyltransferase 1)
- CREBBP (CREB binding lysine acetyltransferase)
- CNOT3 (CCR4-NOT transcription complex subunit 3)
- EGFR (epidermal growth factor receptor)
- DCK (deoxycytidine kinase)
- DEPDC5 (DEP domain containing 5, GATOR1 subcomplex subunit)
- PTGS1 (prostaglandin-endoperoxide synthase 1)
- CD209 (CD209 molecule)
- CNOT8 (CCR4-NOT transcription complex subunit 8)
- NTRK2 (neurotrophic receptor tyrosine kinase 2)
- CYP1A1 (cytochrome P450 family 1 subfamily A member 1)
- NCK2 (NCK adaptor protein 2)
- MELK (maternal embryonic leucine zipper kinase)
- HTATSF1 (HIV-1 Tat specific factor 1)
- CRHR1 (corticotropin releasing hormone receptor 1)
- TALDO1 (transaldolase 1)
- ETF1 (eukaryotic translation termination factor 1)
- TFDP1 (transcription factor Dp-1)
- CASP6 (caspase 6)
- HROB (homologous recombination factor with OB-fold)
- ERLIN1 (ER lipid raft associated 1)
- GATA3 (GATA binding protein 3)
- ALDH4A1 (aldehyde dehydrogenase 4 family member A1)
- OXCT1 (3-oxoacid CoA-transferase 1)
- ASPH (aspartate beta-hydroxylase)
- CRIPT (CXXC repeat containing interactor of PDZ3 domain)
- SOX11 (SRY-box transcription factor 11)
- EXTL1 (exostosin like glycosyltransferase 1)
- CYLD (CYLD lysine 63 deubiquitinase)
- FMO2 (flavin containing dimethylaniline monoxygenase 2)
- CALM1 (calmodulin 1)
- ZNF79 (zinc finger protein 79)
- RRAGA (Ras related GTP binding A)
- AP3S2 (adaptor related protein complex 3 subunit sigma 2)
- PPP2R3C (protein phosphatase 2 regulatory subunit B''gamma)
- CALHM2 (calcium homeostasis modulator family member 2)
- DCPS (decapping enzyme, scavenger)
- APOC2 (apolipoprotein C2)
- DAXX (death domain associated protein)
